Gene set: Fostamatinib (disodium hexahydrate)_C-33 A
Species: Homo sapiens
Database: Harmonizome dataset Tahoe Therapeutics Tahoe 100M Perturbation Atlas
Description: Fostamatinib (disodium hexahydrate) perturbation in C-33 A cell line (Tahoe Therapeutics)
Set type: drug perturbation
Association: gene-drug perturbation associations by differential expression of gene following drug perturbation
Measurement: gene expression by RNA-seq

Increased expression (100):
- UBR5 (ubiquitin protein ligase E3 component n-recognin 5)
- NGLY1 (N-glycanase 1)
- ZNF292 (zinc finger protein 292)
- PUM2 (pumilio RNA binding family member 2)
- ANKRD36 (ankyrin repeat domain 36)
- ARFGEF3 (ARFGEF family member 3)
- KDM3A (lysine demethylase 3A)
- PRKRIP1 (PRKR interacting protein 1)
- ATRN (attractin)
- H1-4 (H1.4 linker histone, cluster member)
- PIAS2 (protein inhibitor of activated STAT 2)
- NEBL (nebulette)
- ASCC3 (activating signal cointegrator 1 complex subunit 3)
- YEATS2 (YEATS domain containing 2)
- DNAJC1 (DnaJ heat shock protein family (Hsp40) member C1)
- CAMTA1 (calmodulin binding transcription activator 1)
- RPS2 (ribosomal protein S2)
- ARID2 (AT-rich interaction domain 2)
- OGA (O-GlcNAcase)
- MXI1 (MAX interactor 1, dimerization protein)
- GYS1 (glycogen synthase 1)
- VPS13A (vacuolar protein sorting 13 homolog A)
- NR2F1 (nuclear receptor subfamily 2 group F member 1)
- NCKAP1 (NCK associated protein 1)
- BRWD3 (bromodomain and WD repeat domain containing 3)
- PDK3 (pyruvate dehydrogenase kinase 3)
- ATP11A (ATPase phospholipid transporting 11A)
- HELZ (helicase with zinc finger)
- BNIP3 (BCL2 interacting protein 3)
- TRPM7 (transient receptor potential cation channel subfamily M member 7)
- TAS2R14 (taste 2 receptor member 14)
- NPM1 (nucleophosmin 1)
- PUS7 (pseudouridine synthase 7)
- SSBP2 (single stranded DNA binding protein 2)
- SUN1 (Sad1 and UNC84 domain containing 1)
- BRWD1 (bromodomain and WD repeat domain containing 1)
- PTBP2 (polypyrimidine tract binding protein 2)
- FAM13A (family with sequence similarity 13 member A)
- TAF1D (TATA-box binding protein associated factor, RNA polymerase I subunit D)
- STT3B (STT3 oligosaccharyltransferase complex catalytic subunit B)
- EGLN1 (egl-9 family hypoxia inducible factor 1)
- FMNL2 (formin like 2)
- TAF15 (TATA-box binding protein associated factor 15)
- WDFY3 (WD repeat and FYVE domain containing 3)
- RPS3A (ribosomal protein S3A)
- CDC73 (cell division cycle 73)
- TPD52 (tumor protein D52)
- EIF4B (eukaryotic translation initiation factor 4B)
- KIF13A (kinesin family member 13A)
- CEP95 (centrosomal protein 95)
- SYNCRIP (synaptotagmin binding cytoplasmic RNA interacting protein)
- RPL4 (ribosomal protein L4)
- CEP170 (centrosomal protein 170)
- KIAA1958 (KIAA1958)
- DYRK1A (dual specificity tyrosine phosphorylation regulated kinase 1A)
- POU2F1 (POU class 2 homeobox 1)
- RPL6 (ribosomal protein L6)
- PCNX1 (pecanex 1)
- RBPJ (recombination signal binding protein for immunoglobulin kappa J region)
- BIRC6 (baculoviral IAP repeat containing 6)
- UBE2D3 (ubiquitin conjugating enzyme E2 D3)
- USP3 (ubiquitin specific peptidase 3)
- BTAF1 (B-TFIID TATA-box binding protein associated factor 1)
- SBF2 (SET binding factor 2)
- ZNF544 (zinc finger protein 544)
- EIF3A (eukaryotic translation initiation factor 3 subunit A)
- JARID2 (jumonji and AT-rich interaction domain containing 2)
- PAFAH1B1 (platelet activating factor acetylhydrolase 1b regulatory subunit 1)
- MLLT10 (MLLT10 histone lysine methyltransferase DOT1L cofactor)
- ARHGAP21 (Rho GTPase activating protein 21)
- C1orf21 (chromosome 1 open reading frame 21)
- TRIT1 (tRNA isopentenyltransferase 1)
- KPNA5 (karyopherin subunit alpha 5)
- RYK (receptor like tyrosine kinase)
- ALDH7A1 (aldehyde dehydrogenase 7 family member A1)
- P4HA1 (prolyl 4-hydroxylase subunit alpha 1)
- PPP2R2A (protein phosphatase 2 regulatory subunit Balpha)
- PFKFB4 (6-phosphofructo-2-kinase/fructose-2,6-biphosphatase 4)
- RPL3 (ribosomal protein L3)
- RBM33 (RNA binding motif protein 33)
- DDX17 (DEAD-box helicase 17)
- PPP1CB (protein phosphatase 1 catalytic subunit beta)
- DDHD1 (DDHD domain containing 1)
- SMAP1 (small ArfGAP 1)
- NUP153 (nucleoporin 153)
- PTCH1 (patched 1)
- NFIA (nuclear factor I A)
- PDE8A (phosphodiesterase 8A)
- CNOT4 (CCR4-NOT transcription complex subunit 4)
- UBE2E1 (ubiquitin conjugating enzyme E2 E1)
- TFDP2 (transcription factor Dp-2)
- STRBP (spermatid perinuclear RNA binding protein)
- NDC1 (NDC1 transmembrane nucleoporin)
- ZNF33A (zinc finger protein 33A)
- KDM6A (lysine demethylase 6A)
- PRTG (protogenin)
- KPNA1 (karyopherin subunit alpha 1)
- WDPCP (WD repeat containing planar cell polarity effector)
- PTPRJ (protein tyrosine phosphatase receptor type J)
- MAP4K5 (mitogen-activated protein kinase kinase kinase kinase 5)

Decreased expression (100):
GAPDH, HSP90AA1, RAD51B, SCD, TMSB10, PABPC1, NPAS3, LDHA, CTNNA2, SLIT2, HSP90AB1, EGR1, RPL35A, HSP90B1, SEMA3D, CTNNA3, EEF2, SOX4, SRRM2, ADGRG6, SOX5, RPS6, RPL23, PFN1, APBB2,
VIM, IMMP2L, VDAC1, RPLP1, CELF2, COL5A2, NUCKS1, RPS8, ERBB4, HMGA1, FTL, RPL28, RPL31, RBM25, LOC112694756, MT2A, RPS19, HNRNPA2B1, BNC2, HNRNPA1, BCAS3, RPS13, ERO1A, RPS21, KPNB1,
RPL11, EIF4G3, RPS4X, TXNRD1, BPTF, MLIP, RPLP2, TOX, PKM, SHROOM3, IFI6, HMGB1, ACTG1, HSPD1, EIF4G2, SMARCC1, PNISR, PRICKLE1, RIGI, CITED2, SMC4, TENM3, PRKDC, ARIH1, ZFP36L1,
TUBB4B, TUBA1B, MAP1B, SALL4, MAGEA4, CDH18, PDE4D, RPL38, YBX1, ATP5F1B, RPL5, CCT6A, ENO1, HNRNPD, FBXO11, TPI1, ITGB1, SEMA3C, RPLP0, NRG1, RPS11, SRSF3, RPL13A, DEK, TUBB
